BRD-K76908866_CP-724714_SKBR3_24_h_3.33_um
Homo sapiens, Harmonizome dataset LINCS L1000 CMAP Signatures of Differentially Expressed Genes for Small Molecules

Set type: small molecule perturbation
Association: gene-small molecule associations by differential expression of gene following small molecule perturbation
Measurement: gene expression by L1000 assay

Increased expression (51):
ABCG1, ADD3, ANO1, BHLHE40, CAPN1, CD300A, CLDN3, CLMN, CPT1A, CYP4B1, DUSP14, EFNA1, ELF3, ERBB2, ERBB3, EXPH5, FOXN3, GAB2, GAS6, GET1, GLUL, GRB7, GSE1, GSTM3, GSTT1,
HADHA, HNMT, KRT19, LXN, MLPH, MUC1, MVP, NEBL, NPDC1, PLAAT4, RARRES1, SAT1, SCARB2, SCNN1A, SCPEP1, SECISBP2L, SELENBP1, SMPDL3A, SPDEF, TFPI, TSC22D1, VTCN1, VWA5A, WASHC4, XBP1,
ZKSCAN1

Decreased expression (67):
- PLK1 (polo like kinase 1)
- NUSAP1 (nucleolar and spindle associated protein 1)
- TNC (tenascin C)
- DLK1 (delta like non-canonical Notch ligand 1)
- IGL (immunoglobulin lambda locus)
- GAL (galanin and GMAP prepropeptide)
- ANP32E (acidic nuclear phosphoprotein 32 family member E)
- NPY1R (neuropeptide Y receptor Y1)
- ZWINT (ZW10 interacting kinetochore protein)
- AEBP1 (AE binding protein 1)
- DTL (denticleless E3 ubiquitin protein ligase adapter)
- CKS2 (CDC28 protein kinase regulatory subunit 2)
- EZH2 (enhancer of zeste 2 polycomb repressive complex 2 subunit)
- CSRP1 (cysteine and glycine rich protein 1)
- PBK (PDZ binding kinase)
- ELP1 (elongator acetyltransferase complex subunit 1)
- MKI67 (marker of proliferation Ki-67)
- SULF1 (sulfatase 1)
- LSM12 (LSM12 homolog)
- DCK (deoxycytidine kinase)
- CDC42 (cell division cycle 42)
- FN1 (fibronectin 1)
- LMNB1 (lamin B1)
- CCND3 (cyclin D3)
- EBP (EBP cholestenol delta-isomerase)
- GTSE1 (G2 and S-phase expressed 1)
- H4C3 (H4 clustered histone 3)
- CENPA (centromere protein A)
- KIF18B (kinesin family member 18B)
- KPNA3 (karyopherin subunit alpha 3)
- 1060P11.3
- MAD2L1 (mitotic arrest deficient 2 like 1)
- CHORDC1 (cysteine and histidine rich domain containing 1)
- BIRC5 (baculoviral IAP repeat containing 5)
- CDC20 (cell division cycle 20)
- PTPRN2 (protein tyrosine phosphatase receptor type N2)
- UBE2C (ubiquitin conjugating enzyme E2 C)
- PTPRZ1 (protein tyrosine phosphatase receptor type Z1)
- TMEM97 (transmembrane protein 97)
- GCH1 (GTP cyclohydrolase 1)
- CCNE2 (cyclin E2)
- HBB (hemoglobin subunit beta)
- GINS2 (GINS complex subunit 2)
- FGFR2 (fibroblast growth factor receptor 2)
- FOXM1 (forkhead box M1)
- STMN1 (stathmin 1)
- CDC25A (cell division cycle 25A)
- RAD23B (RAD23 nucleotide excision repair protein B)
- ABAT (4-aminobutyrate aminotransferase)
- YKT6 (YKT6 vesicular SNARE protein)
- VCAM1 (vascular cell adhesion molecule 1)
- IL13RA2 (interleukin 13 receptor subunit alpha 2)
- POSTN (periostin)
- SPP1 (secreted phosphoprotein 1)
- TPM1 (tropomyosin 1)
- CCNA2 (cyclin A2)
- CDC6 (cell division cycle 6)
- LTF (lactotransferrin)
- LAPTM5 (lysosomal protein transmembrane 5)
- RRM2 (ribonucleotide reductase regulatory subunit M2)
- TLR4 (toll like receptor 4)
- GINS1 (GINS complex subunit 1)
- CDKN3 (cyclin dependent kinase inhibitor 3)
- ATAD2 (ATPase family AAA domain containing 2)
- TUBG1 (tubulin gamma 1)
- CDK1 (cyclin dependent kinase 1)
- LAGE3 (L antigen family member 3)
